ellipticine-2758
Homo sapiens, Harmonizome dataset CMAP Signatures of Differentially Expressed Genes for Small Molecules

Set type: small molecule perturbation
Association: gene-small molecule associations by differential expression of gene following small molecule perturbation
Measurement: gene expression by microarray

Increased expression (99):
- COL17A1 (collagen type XVII alpha 1 chain)
- HBEGF (heparin binding EGF like growth factor)
- FAM184A (family with sequence similarity 184 member A)
- SERPINE2 (serpin family E member 2)
- ALDH8A1 (aldehyde dehydrogenase 8 family member A1)
- IRS2 (insulin receptor substrate 2)
- LDB3 (LIM domain binding 3)
- EGR1 (early growth response 1)
- TAP1 (transporter 1, ATP binding cassette subfamily B member)
- HIVEP2 (HIVEP zinc finger 2)
- KRT19P2 (keratin 19 pseudogene 2)
- LYST (lysosomal trafficking regulator)
- HEXIM1 (HEXIM P-TEFb complex subunit 1)
- SCHIP1 (schwannomin interacting protein 1)
- C1orf21 (chromosome 1 open reading frame 21)
- TGFB2 (transforming growth factor beta 2)
- TEX14 (testis expressed 14, intercellular bridge forming factor)
- CRMP1 (collapsin response mediator protein 1)
- OR2B6 (olfactory receptor family 2 subfamily B member 6)
- CSRP2 (cysteine and glycine rich protein 2)
- ZC3H7B (zinc finger CCCH-type containing 7B)
- NR4A2 (nuclear receptor subfamily 4 group A member 2)
- CCN2 (cellular communication network factor 2)
- SOX9 (SRY-box transcription factor 9)
- SERPINB9 (serpin family B member 9)
- CGA (glycoprotein hormones, alpha polypeptide)
- ZCCHC24 (zinc finger CCHC-type containing 24)
- N4BP2L1 (NEDD4 binding protein 2 like 1)
- MAFB (MAF bZIP transcription factor B)
- FOS (Fos proto-oncogene, AP-1 transcription factor subunit)
- SLC16A10 (solute carrier family 16 member 10)
- APOE (apolipoprotein E)
- DIO3 (iodothyronine deiodinase 3)
- TBX19 (T-box transcription factor 19)
- IGFBP3 (insulin like growth factor binding protein 3)
- DNASE2B (deoxyribonuclease 2 beta)
- THBD (thrombomodulin)
- NHERF2 (NHERF family PDZ scaffold protein 2)
- CD6 (CD6 molecule)
- RAB33A (RAB33A, member RAS oncogene family)
- PCDH9 (protocadherin 9)
- DLX2 (distal-less homeobox 2)
- MAGOH2P (mago homolog 2, pseudogene)
- DUSP6 (dual specificity phosphatase 6)
- H3-3B (H3.3 histone B)
- NR4A3 (nuclear receptor subfamily 4 group A member 3)
- NR3C1 (nuclear receptor subfamily 3 group C member 1)
- APOM (apolipoprotein M)
- TOX4 (TOX high mobility group box family member 4)
- ADM (adrenomedullin)
- MSX1 (msh homeobox 1)
- IFNA14 (interferon alpha 14)
- PTPRCAP (protein tyrosine phosphatase receptor type C associated protein)
- PCNX2 (pecanex 2)
- SH2D1A (SH2 domain containing 1A)
- ERO1B (endoplasmic reticulum oxidoreductase 1 beta)
- ACTA1 (actin alpha 1, skeletal muscle)
- CTNS (cystinosin, lysosomal cystine transporter)
- CITED1 (Cbp/p300 interacting transactivator with ED-rich tail 1)
- ULBP2 (UL16 binding protein 2)
- H4C5 (H4 clustered histone 5)
- ARAP1 (ArfGAP with RhoGAP domain, ankyrin repeat and PH domain 1)
- APC (APC regulator of Wnt signaling pathway)
- MAFF (MAF bZIP transcription factor F)
- EN2 (engrailed homeobox 2)
- GEM (GTP binding protein overexpressed in skeletal muscle)
- RAB6B (RAB6B, member RAS oncogene family)
- NFKBIB (NFKB inhibitor beta)
- TNFSF9 (TNF superfamily member 9)
- RGCC (regulator of cell cycle)
- SIX2 (SIX homeobox 2)
- ARHGDIB (Rho GDP dissociation inhibitor beta)
- RAC2 (Rac family small GTPase 2)
- ARC (activity regulated cytoskeleton associated protein)
- CYLD (CYLD lysine 63 deubiquitinase)
- PRKCQ (protein kinase C theta)
- OVGP1 (oviductal glycoprotein 1)
- PPP5C (protein phosphatase 5 catalytic subunit)
- CXCR4 (C-X-C motif chemokine receptor 4)
- IFI6 (interferon alpha inducible protein 6)
- IL6ST (interleukin 6 cytokine family signal transducer)
- NHLH2 (nescient helix-loop-helix 2)
- ALDH2 (aldehyde dehydrogenase 2 family member)
- RGS2 (regulator of G protein signaling 2)
- RNF39 (ring finger protein 39)
- FGF18 (fibroblast growth factor 18)
- PORCN (porcupine O-acyltransferase)
- NOL10 (nucleolar protein 10)
- ATF3 (activating transcription factor 3)
- TPMT (thiopurine S-methyltransferase)
- PPP2R1B (protein phosphatase 2 scaffold subunit Abeta)
- LOC157562
- MC2R (melanocortin 2 receptor)
- LDLRAD4 (low density lipoprotein receptor class A domain containing 4)
- GNRH1 (gonadotropin releasing hormone 1)
- NRF1 (nuclear respiratory factor 1)
- MMP11 (matrix metallopeptidase 11)
- CYP1A1 (cytochrome P450 family 1 subfamily A member 1)
- HOXB5 (homeobox B5)

Decreased expression (100):
- RANBP6 (RAN binding protein 6)
- MPHOSPH10 (M-phase phosphoprotein 10)
- MED7 (mediator complex subunit 7)
- ZNF267 (zinc finger protein 267)
- ZNF273 (zinc finger protein 273)
- ADNP (activity dependent neuroprotector homeobox)
- CDCA4 (cell division cycle associated 4)
- CYBC1 (cytochrome b-245 chaperone 1)
- SLC61A1 (solute carrier family 61 member 1)
- IER2 (immediate early response 2)
- AMIGO2 (adhesion molecule with Ig like domain 2)
- RIOK2 (RIO kinase 2)
- ZNF184 (zinc finger protein 184)
- SPATA2L (spermatogenesis associated 2 like)
- SPECC1L (sperm antigen with calponin homology and coiled-coil domains 1 like)
- ACKR3 (atypical chemokine receptor 3)
- ZNF107 (zinc finger protein 107)
- TRIM32 (tripartite motif containing 32)
- ZNF14 (zinc finger protein 14)
- ERCC6L (ERCC excision repair 6 like DNA helicase)
- EEIG1 (estrogen-induced osteoclastogenesis regulator 1)
- DKK1 (dickkopf Wnt signaling pathway inhibitor 1)
- PRKRIP1 (PRKR interacting protein 1)
- ZBED5 (zinc finger BED-type containing 5)
- ARID5B (AT-rich interaction domain 5B)
- ZNF33B (zinc finger protein 33B)
- ID3 (inhibitor of DNA binding 3)
- DNAJB1 (DnaJ heat shock protein family (Hsp40) member B1)
- PLK2 (polo like kinase 2)
- HAUS3 (HAUS augmin like complex subunit 3)
- HILPDA (hypoxia inducible lipid droplet associated)
- HOXC6 (homeobox C6)
- IMP3 (IMP U3 small nucleolar ribonucleoprotein 3)
- SNHG20 (small nucleolar RNA host gene 20)
- ZBTB3 (zinc finger and BTB domain containing 3)
- WDR5B (WD repeat domain 5B)
- ZNF23 (zinc finger protein 23)
- NFKBIA (NFKB inhibitor alpha)
- ZBTB24 (zinc finger and BTB domain containing 24)
- EEF2KMT (eukaryotic elongation factor 2 lysine methyltransferase)
- ARL4A (ARF like GTPase 4A)
- CTDSP1 (CTD small phosphatase 1)
- METTL18 (methyltransferase 18, RPL3 N3(tau)-histidine)
- URB2 (URB2 ribosome biogenesis homolog)
- CENPC (centromere protein C)
- CROCCP2 (CROCC pseudogene 2)
- B3GNT2 (UDP-GlcNAc:betaGal beta-1,3-N-acetylglucosaminyltransferase 2)
- BANP (BTG3 associated nuclear protein)
- SPATA7 (spermatogenesis associated 7)
- RHOB (ras homolog family member B)
- FOXA1 (forkhead box A1)
- NDC80 (NDC80 kinetochore complex component)
- ZNF322P1 (zinc finger protein 322 pseudogene 1)
- ZCCHC2 (zinc finger CCHC-type containing 2)
- ANKRD49 (ankyrin repeat domain 49)
- CLDN4 (claudin 4)
- TSKU (tsukushi, small leucine rich proteoglycan)
- ZBED8 (zinc finger BED-type containing 8)
- ZNF587 (zinc finger protein 587)
- LOC100272216
- EFNA4 (ephrin A4)
- HJURP (Holliday junction recognition protein)
- ARMCX1 (armadillo repeat containing X-linked 1)
- RPP38 (ribonuclease P/MRP subunit p38)
- ZNF140 (zinc finger protein 140)
- EGR3 (early growth response 3)
- E2F6 (E2F transcription factor 6)
- IFRD1 (interferon related developmental regulator 1)
- CASP3 (caspase 3)
- PHACTR4 (phosphatase and actin regulator 4)
- SNRNP35 (small nuclear ribonucleoprotein U11/U12 subunit 35)
- ARMC7 (armadillo repeat containing 7)
- TMEM11 (transmembrane protein 11)
- SCAF8 (SR-related CTD associated factor 8)
- CSTF1 (cleavage stimulation factor subunit 1)
- SLC38A2 (solute carrier family 38 member 2)
- TRIM13 (tripartite motif containing 13)
- BYSL (bystin like)
- MYC (MYC proto-oncogene, bHLH transcription factor)
- CYREN (cell cycle regulator of NHEJ)
- ING3 (inhibitor of growth family member 3)
- ZNF232 (zinc finger protein 232)
- TSEN2 (tRNA splicing endonuclease subunit 2)
- FADD (Fas associated via death domain)
- ZNF85 (zinc finger protein 85)
- MGA (MAX dimerization protein MGA)
- COIL (coilin)
- DNAJC24 (DnaJ heat shock protein family (Hsp40) member C24)
- TBK1 (TANK binding kinase 1)
- TOB1 (transducer of ERBB2, 1)
- HMGXB4 (HMG-box containing 4)
- ZNF443 (zinc finger protein 443)
- HDHD3 (haloacid dehalogenase like hydrolase domain containing 3)
- MOAP1 (modulator of apoptosis 1)
- POLD3 (DNA polymerase delta 3, accessory subunit)
- PRR15L (proline rich 15 like)
- GTF2H2B (general transcription factor IIH subunit 2B (pseudogene))
- ARMCX5 (armadillo repeat containing X-linked 5)
- TBC1D12 (TBC1 domain family member 12)
- EFNA1 (ephrin A1)
